Set: Furosemide_HS-578T
Species: Homo sapiens
Database: Harmonizome dataset Tahoe Therapeutics Tahoe 100M Perturbation Atlas
Description: Furosemide perturbation in HS-578T cell line (Tahoe Therapeutics)
Set type: drug perturbation
Association: gene-drug perturbation associations by differential expression of gene following drug perturbation
Measurement: gene expression by RNA-seq

Increased expression (100):
FN1, NDRG1, IGFBP3, VEGFA, CD44, COL6A3, SERPINE1, FTH1, ENO1, PABPC1, STC1, GAPDH, ITGA2, TGFBI, CXCL8, BNIP3L, HSP90AA1, HSP90B1, HSP90AB1, HLA-A, CADM1, PLOD2, BHLHE40, ELL2, RPS3,
CALU, SPTBN1, DPYSL2, SQSTM1, EIF4G2, ARRDC3, LOXL2, SPOCK1, EEF2, FAT1, LOX, POSTN, RPS8, ATP13A3, ANXA2, RUNX1, ERC2, ERO1A, LIMS1, PDE10A, AHNAK, TMSB4X, FLNA, DDIT4, NAP1L1,
SMAD3, SPAG9, RPN1, HOOK2, TNFAIP3, IFI6, GNAI3, TRIO, HSPA8, NAMPT, ERRFI1, SLC5A3, YBX1, DUSP6, FGFR1, BNIP3, SLC6A6, ITGA5, APP, TNFRSF10B, H1-0, SF3A1, RPS12, HNRNPA2B1, ZNF292,
SF3B1, SEC61A1, BRD4, PJA2, NT5E, TPM3, CAP1, XRN2, CALR, MYH9, RPS2, TMF1, ACTG1, CTSB, UBR5, RACK1, NFE2L1, SLC16A1, JUN, HLA-B, QKI, MLF1, SMC4, P4HA1, TFPI

Decreased expression (100):
- VIM (vimentin)
- TMSB10 (thymosin beta 10)
- PSD3 (pleckstrin and Sec7 domain containing 3)
- FTL (ferritin light chain)
- TPM4 (tropomyosin 4)
- DPYD (dihydropyrimidine dehydrogenase)
- PTMA (prothymosin alpha)
- EXT1 (exostosin glycosyltransferase 1)
- CDH13 (cadherin 13)
- HSPA5 (heat shock protein family A (Hsp70) member 5)
- ZBTB20 (zinc finger and BTB domain containing 20)
- F3 (coagulation factor III, tissue factor)
- VCL (vinculin)
- RPS6 (ribosomal protein S6)
- VCAN (versican)
- SEMA5A (semaphorin 5A)
- RPLP1 (ribosomal protein lateral stalk subunit P1)
- COL1A2 (collagen type I alpha 2 chain)
- YWHAZ (tyrosine 3-monooxygenase/tryptophan 5-monooxygenase activation protein zeta)
- FBN1 (fibrillin 1)
- LGALS1 (galectin 1)
- PDLIM5 (PDZ and LIM domain 5)
- TRPS1 (transcriptional repressor GATA binding 1)
- PDE4D (phosphodiesterase 4D)
- RRBP1 (ribosome binding protein 1)
- CALD1 (caldesmon 1)
- TIMP1 (TIMP metallopeptidase inhibitor 1)
- ADAMTS6 (ADAM metallopeptidase with thrombospondin type 1 motif 6)
- TPM1 (tropomyosin 1)
- CLIC4 (CLIC family member 4)
- SPARC (secreted protein acidic and cysteine rich)
- EDIL3 (EGF like and discoidin domains 3)
- S100A6 (S100 calcium binding protein A6)
- RPS19 (ribosomal protein S19)
- NKAIN3 (sodium/potassium transporting ATPase interacting 3)
- TENM3 (teneurin transmembrane protein 3)
- SH3BGRL3 (SH3 domain binding glutamate rich protein like 3)
- TPM2 (tropomyosin 2)
- IL6ST (interleukin 6 cytokine family signal transducer)
- FOXP1 (forkhead box P1)
- S100A9 (S100 calcium binding protein A9)
- GLIS3 (GLIS family zinc finger 3)
- VDAC1 (voltage dependent anion channel 1)
- RPL31 (ribosomal protein L31)
- CST3 (cystatin C)
- NREP (neuronal regeneration related protein)
- CYB5R3 (cytochrome b5 reductase 3)
- CLMP (CXADR like cell adhesion molecule)
- EEF1D (eukaryotic translation elongation factor 1 delta)
- ST3GAL1 (ST3 beta-galactoside alpha-2,3-sialyltransferase 1)
- MAML2 (mastermind like transcriptional coactivator 2)
- SULF1 (sulfatase 1)
- RPS5 (ribosomal protein S5)
- CALM1 (calmodulin 1)
- RPL32 (ribosomal protein L32)
- PDE3A (phosphodiesterase 3A)
- ZMYND8 (zinc finger MYND-type containing 8)
- FRMD4A (FERM domain containing 4A)
- COL1A1 (collagen type I alpha 1 chain)
- EBF1 (EBF transcription factor 1)
- SCD (stearoyl-CoA desaturase)
- PALLD (palladin, cytoskeletal associated protein)
- ZCCHC7 (zinc finger CCHC-type containing 7)
- PRKCA (protein kinase C alpha)
- HMGA2 (high mobility group AT-hook 2)
- MAP4 (microtubule associated protein 4)
- ASAP1 (ArfGAP with SH3 domain, ankyrin repeat and PH domain 1)
- VMP1 (vacuole membrane protein 1)
- COL8A1 (collagen type VIII alpha 1 chain)
- UBA52 (ubiquitin A-52 residue ribosomal protein fusion product 1)
- DDX17 (DEAD-box helicase 17)
- MYDGF (myeloid derived growth factor)
- ZFPM2 (zinc finger protein, FOG family member 2)
- DPYSL3 (dihydropyrimidinase like 3)
- LMO4 (LIM domain only 4)
- ENO2 (enolase 2)
- PRELID2 (PRELI domain containing 2)
- EIF4G3 (eukaryotic translation initiation factor 4 gamma 3)
- DGKI (diacylglycerol kinase iota)
- SERINC3 (serine incorporator 3)
- RPL8 (ribosomal protein L8)
- LMNA (lamin A/C)
- IER3 (immediate early response 3)
- SORBS2 (sorbin and SH3 domain containing 2)
- PKM (pyruvate kinase M1/2)
- ATM (ATM serine/threonine kinase)
- ISG15 (ISG15 ubiquitin like modifier)
- ITPR2 (inositol 1,4,5-trisphosphate receptor type 2)
- PFKFB4 (6-phosphofructo-2-kinase/fructose-2,6-biphosphatase 4)
- EIF1 (eukaryotic translation initiation factor 1)
- MAGI2 (membrane associated guanylate kinase, WW and PDZ domain containing 2)
- RPS20 (ribosomal protein S20)
- EGR1 (early growth response 1)
- TUBB (tubulin beta class I)
- TRAM1 (translocation associated membrane protein 1)
- ITPR1 (inositol 1,4,5-trisphosphate receptor type 1)
- DSTN (destrin, actin depolymerizing factor)
- CUX1 (cut like homeobox 1)
- ZC3HAV1 (zinc finger CCCH-type containing, antiviral 1)
- BRIP1 (BRCA1 interacting DNA helicase 1)
